Organism: Homo sapiens
Source: Enrichr library LINCS L1000 Chem Pert
Set type: genes differentially expressed after treatment with a drug or compound
Resource: https://clue.io/

Up-regulated or higher (46):
- CEACAM6 (CEA cell adhesion molecule 6)
- CPB1 (carboxypeptidase B1)
- FOLR1 (folate receptor alpha)
- GRIA2 (glutamate ionotropic receptor AMPA type subunit 2)
- ERBB3 (erb-b2 receptor tyrosine kinase 3)
- LEF1 (lymphoid enhancer binding factor 1)
- AQP3 (aquaporin 3 (Gill blood group))
- TGFBR2 (transforming growth factor beta receptor 2)
- MVP (major vault protein)
- TXNIP (thioredoxin interacting protein)
- MARCKS (myristoylated alanine rich protein kinase C substrate)
- PAK1 (p21 (RAC1) activated kinase 1)
- TM4SF20 (transmembrane 4 L six family member 20)
- PIK3IP1 (phosphoinositide-3-kinase interacting protein 1)
- CYP1B1 (cytochrome P450 family 1 subfamily B member 1)
- CCN2 (cellular communication network factor 2)
- GABRP (gamma-aminobutyric acid type A receptor subunit pi)
- NTS (neurotensin)
- MTSS1 (MTSS I-BAR domain containing 1)
- PSD3 (pleckstrin and Sec7 domain containing 3)
- CEACAM5 (CEA cell adhesion molecule 5)
- POLD4 (DNA polymerase delta 4, accessory subunit)
- GSN (gelsolin)
- AGTR1 (angiotensin II receptor type 1)
- APOLD1 (apolipoprotein L domain containing 1)
- RARRES1 (retinoic acid receptor responder 1)
- STC1 (stanniocalcin 1)
- DUSP10 (dual specificity phosphatase 10)
- TCN1 (transcobalamin 1)
- C1RL (complement C1r subcomponent like)
- ALDOB (aldolase, fructose-bisphosphate B)
- KCNMA1 (potassium calcium-activated channel subfamily M alpha 1)
- LXN (latexin)
- TFPI (tissue factor pathway inhibitor)
- RASA4 (RAS p21 protein activator 4)
- PDK4 (pyruvate dehydrogenase kinase 4)
- SLC44A4 (solute carrier family 44 member 4)
- SLC1A1 (solute carrier family 1 member 1)
- KLHL24 (kelch like family member 24)
- ABCG1 (ATP binding cassette subfamily G member 1)
- TM4SF1 (transmembrane 4 L six family member 1)
- LGALS8 (galectin 8)
- KLF9 (KLF transcription factor 9)
- TRAK1 (trafficking kinesin protein 1)
- IRS2 (insulin receptor substrate 2)
- WDTC1 (WD and tetratricopeptide repeats 1)

Down-regulated or lower (49):
- TRIB3 (tribbles pseudokinase 3)
- GRWD1 (glutamate rich WD repeat containing 1)
- DPYSL3 (dihydropyrimidinase like 3)
- NUDT15 (nudix hydrolase 15)
- POLR2L (RNA polymerase II, I and III subunit L)
- H2AX (H2A.X variant histone)
- COL1A2 (collagen type I alpha 2 chain)
- MCM6 (minichromosome maintenance complex component 6)
- CCNA2 (cyclin A2)
- TUBB2A (tubulin beta 2A class IIa)
- CCND2 (cyclin D2)
- BIRC5 (baculoviral IAP repeat containing 5)
- CDK1 (cyclin dependent kinase 1)
- IL13RA2 (interleukin 13 receptor subunit alpha 2)
- COL3A1 (collagen type III alpha 1 chain)
- DBI (diazepam binding inhibitor, acyl-CoA binding protein)
- CDC20 (cell division cycle 20)
- LRRC17 (leucine rich repeat containing 17)
- SLC38A1 (solute carrier family 38 member 1)
- DCN (decorin)
- CXCL13 (C-X-C motif chemokine ligand 13)
- SNX7 (sorting nexin 7)
- TXNDC9 (thioredoxin domain containing 9)
- IGKC (immunoglobulin kappa constant)
- TAGLN (transgelin)
- CKS2 (CDC28 protein kinase regulatory subunit 2)
- ZWINT (ZW10 interacting kinetochore protein)
- IGKV1-5 (immunoglobulin kappa variable 1-5)
- CXCL12 (C-X-C motif chemokine ligand 12)
- CA2 (carbonic anhydrase 2)
- RRM2 (ribonucleotide reductase regulatory subunit M2)
- CDC25A (cell division cycle 25A)
- AURKB (aurora kinase B)
- PLAAT4 (phospholipase A and acyltransferase 4)
- GGH (gamma-glutamyl hydrolase)
- CAV1 (caveolin 1)
- LUM (lumican)
- FABP7 (fatty acid binding protein 7)
- IGHD (immunoglobulin heavy constant delta)
- SERPINB2 (serpin family B member 2)
- IGHM (immunoglobulin heavy constant mu)
- TYMS (thymidylate synthetase)
- NFIB (nuclear factor I B)
- MAD2L1 (mitotic arrest deficient 2 like 1)
- GJA1 (gap junction protein alpha 1)
- IGL (immunoglobulin lambda locus)
- PCLAF (PCNA clamp associated factor)
- RAD23B (RAD23 nucleotide excision repair protein B)
- GINS1 (GINS complex subunit 1)

Set: LJP006 HEPG2 24H-ZSTK-474-10
